Gene list: PLXNA1
Species: Homo sapiens
Database: Harmonizome dataset LINCS L1000 CMAP CRISPR Knockout Consensus Signatures
Description: plexin A1.  (NCBI Entrez Gene Database, 5361)
Link: https://ncbi.nlm.nih.gov/gene/5361
Set type: gene perturbation
Association: gene-gene associations by differential expression of gene A following perturbation of gene B
Measurement: gene expression by L1000 assay

Increased expression (249):
DIPK1A, RGCC, ANOS1, PLAT, TNNT1, LXN, MYBPC1, VEGFA, RGS1, ISG15, IFIT1, MYL1, RTN2, SLC7A11, ABHD4, PRKCA, KLHL41, FCGBP, CSGALNACT1, HERC6, NEFH, ALOX5AP, XIC, AQP3, C1QB,
SLC2A5, CX3CR1, GJA1, TTN, TNNC2, OLFML2A, PDE4B, CHP1, BBOX1, MYL4, ABCG2, MAF, CKM, TNNC1, SGK1, ACTA1, PHLDA2, PLAUR, MYL11, RHOBTB3, CD14, RGS10, STC1, CEMIP, MYH3,
RGS5, RCBTB2, TCTA, TNNI1, AK1, BHLHE41, RB1, TBC1D4, LEF1, TNFSF10, KLK6, ISG20, SMPX, LTF, DOK5, CSRP3, FLT1, TPM3, GPRC5A, ARHGAP6, S100P, ZMAT3, ID3, PLCL1, MB,
COL5A1, NELL2, KCNJ16, P2RX5, PDE4D, BCL3, ASS1, CAPG, LIMCH1, IFI6, TAL1, HLA-B, MXRA7, NEBL, PMP2, POLDIP2, PLAAT4, ACTC1, LPAR6, TMEM243, PLEKHA5, LAPTM5, PDLIM3, LGALS1, CXCL8,
SAT1, TPM2, SLN, GREM1, MYL2, IFI44, MARCKSL1, CTSB, PDE8B, XPO7, CLCA4, BMP4, MME, ADAMTS5, NID2, MEF2C, SERPINB6, MYOT, GIMAP4, KLK10, HBEGF, RYR1, RGS4, LRP4, TRIM8,
PTEN, HSD17B11, SLC25A37, IFI27, CA3, EEF1A2, PLK2, MYL6B, MRPS16, MX1, MYH2, NTRK2, LOXL2, PRRG1, DES, NKX3-1, TM4SF1, HSPA1A, ADGRF5, H2AC6, ITGA6, PKIA, IFI44L, CTSH, RRAS,
SPOCK2, LGALS3BP, ARG2, RSAD2, COL6A3, CCN2, TAF10, RELB, GPD1L, MYOF, GABRE, POSTN, CD58, PRG2, GBP1, ZEB1, BIN1, POLR1D, SLC4A4, NNMT, MSMB, PMEPA1, PSMB9, FGF1, SLA,
FXYD5, TM6SF1, STOM, CD93, NEFM, RIN2, ENO3, MBOAT2, C1QA, CYP51A1, OLR1, FLNC, COG7, CAMK2N1, AOC1, ACTN2, UBE2L6, MSRB2, INHBB, C3, SLC22A4, LCN2, PDZD8, SH3BGR, CHST11,
HSPB8, IFIT5, IMPDH2, EDNRA, CSF1R, IFIT3, MSLN, RHOF, TRIB2, ARAP2, FERMT2, TNNI2, ATP2A2, CHPT1, DTNA, ACTA2, ZIC1, SLC48A1, GARRE1, PCK1, NMRK1, APOLD1, CLC, NES, VAMP8,
GATA2, MXRA5, ALOX5, COL11A1, PCLAF, LUM, SSPN, NUDT4, SSR3, MIR22HG, KLK3, CH25H, SRGN, SULF1, ATP2A1, MAB21L2, PALLD, CNN2, ETHE1, SERPINB8, SIRT3, UFM1, HSD17B8, HSD11B2

Decreased expression (248):
BLTP2 RPS4Y1 DHRS2 MCOLN1 BEX1 ADH1B APOD GPC3 FGFR1 SELENOP TLCD3A SFTPC ANO1 STK10 POLR2D PRKCB CADM1 CALML5 CAMKK2 DNAJA3 IKZF1 COL2A1 NPTX2 NBPF10 ZNF589
VTCN1 AKR1C3 SCGB1D2 SCGB1A1 SCGB2A2 KDM5D IL1R1 SFTPA2 PTGIS SRSF7 TRAF4 SYBU EIF1AY HPGD CEP15 CTSV TPSAB1 GNAO1 E2F2 ANXA4 MELK HOXB6 CCN5 U2AF1 C7
PROM1 MMP2 HBB TSPYL5 DPT DAPK1 C4BPA CCL19 FRY GLS ASRGL1 ALDH2 FEZ1 CYCS OPN3 SFTPB ACKR1 OVGP1 DSP SPEN SPTSSA SCGN IARS2 CHD1L AMDHD2
CTSC AGR2 SRC PI4KA HS3ST2 BTG2 HLA-DPA1 FLOT2 CRYM INPP5A RNF115 ITPR3 HYOU1 CDSN BANP VPS72 HAL SLC38A1 LPCAT1 INA CFD NAGK TXNIP WSB1 PLAGL1
PLCXD1 TENT5A SRP9 SERPINA5 RNASE1 PDXDC1 PDE2A CELF1 JCHAIN APOA1 TSPYL2 REC8 FUS PKP2 TMEM131 UPK1B PLA1A SPAG5 LDOC1 FAM3C STK26 KMO CRIP2 ALB FZD6
HMGN3 PERP EIF5 SFRP1 PFKL EGR3 SLC12A2 MUC4 HOMER3 IL17RB HELLS PMM2 TUBA1A PEG10 CNNM3 NETO2 PPIF SNRNP200 IPO9 ENO1 BRD4 SLIT2 SFTPD FGG TSPAN13
AP5M1 KRT1 ITPR1 PLD3 SDF4 EPAS1 MYOC CCR7 MYBL2 PAX6 PIK3R1 CES1 SLC37A4 SRSF1 GSTA1 CARHSP1 GLDC CMAHP ANO3 SLC26A2 SLC38A2 ZDHHC13 CLCN7 CDKN1B DHDDS
CCT3 DDX3Y LRRFIP1 TACC3 NOTCH2 HLA-DQA1 CYFIP2 SERPINB7 ADARB1 KRT5 LMO3 MAGED1 LSP1 ZNF232 RAB11FIP1 SHMT1 AP1G2 CLEC3B MGLL LGR5 CHD4 SAP30 SLC2A6 FMOD DPYSL2
ABR IRAG2 PNPLA6 RAB38 TTR RHOT2 PNN GAB2 STX18 KRT2 GCH1 MAEA PPL CD180 CST3 KLF3-AS1 F5 CHD8 PIAS1 EIF4A1 SLC20A1 EIF4G1 ATP6V0C ATP1B3 DGKZ
HLA-DRB6 FGR ECHDC1 PAK1 FADD PKD1 FAM222B IL13RA2 LRPAP1 FOXG1 ASF1B MSX1 NRGN SLC19A2 TRIB3 HOXB7 FAM30A TNFRSF17 FGFR3 HES1 CCND2 IMPA2 CCL21
